BRD-K47983010_BX-795_HEPG2_24_h_3.33_um
Homo sapiens, Harmonizome dataset LINCS L1000 CMAP Signatures of Differentially Expressed Genes for Small Molecules

Set type: small molecule perturbation
Association: gene-small molecule associations by differential expression of gene following small molecule perturbation
Measurement: gene expression by L1000 assay

Increased expression (48):
ABCC4 CST1 PLCB3 TIMP1 RIN2 PLS1 CYP4B1 SLC38A1 MDFIC CD55 ETV5 IVNS1ABP ETV1 TOMM34 PLCB4 TFAP2B FZD7 PXN FZD6 SVIL FBLN1 ITPR1 CHN1 CST4 CLEC2B
MEIS1 CDC42EP3 CAMK2N1 MTMR11 APOD NCF2 FOXN3 VGLL4 GREM1 WWTR1 RAB2A KCTD12 MAFF ITGB5 LMNA IL7R CCN2 DUSP6 INPP1 FERMT2 LDLR NT5E SMYD3

Decreased expression (37):
MCM3, PROM1, CD200, AUTS2, ENPP2, H1-0, LTF, CRYAB, SLC47A1, DHFR, AK4, HMOX1, IL1R2, FABP5, NID1, 1060P11.3, GATM, CD24, RAD23B, SERPINA1, SQLE, TUBB4B, ACAA2, COL1A2, TF,
ERBB2, CCNA2, CEBPA, PFKL, TTN, SLN, IFITM3, CDH1, RBP4, GPX3, HGF, SLC27A2
